Organism: Homo sapiens
Source: Harmonizome dataset GEO Signatures of Differentially Expressed Genes for Gene Perturbations
Set type: gene perturbation
Association: gene-gene associations by differential expression of gene A following perturbation of gene B
Measurement: gene expression by microarray

Increased expression (252):
ABCC2, ACO2, ACP3, ADTRP, ALG13, ALG5, AP1G2, AP1S2, APBB3, APOB, APPBP2, ARHGAP5, ARHGEF16, ARHGEF26, ARHGEF3, ARHGEF40, ASMTL-AS1, ATP6V0D1, BCL2L14, BCL2L2, BEST1, C2, CAB39L, CAPN7, CAT,
CCDC106, CCDC177, CCL2, CCNG1, CCNO, CD180, CD244, CD48, CD68, CD82, CEP164, CETN3, CHI3L1, CISH, CLCC1, CLCN5, CLDN5, CNNM4, CNR1, CPZ, CREM, CRK, CTSF, CTSO, CYP11A1,
CYP27A1, CYP2D6, DAPK3, DCTN3, DDIT4, DDO, DEF8, DHDDS, DIS3, DOCK3, DOT1L, DRC9, DVL2, DYNLRB1, E4F1, EIF4B, ENGASE, ENO1, EPN2, FAM111A, FAN1, FBL, FBXO40, FGF13, FKRP,
FOS, FXYD1, GALNT11, GDF11, GMPR, GPATCH4, GPNMB, GPR18, GPR183, GUCA2A, GVINP1, H1-0, H2AC25, H2AJ, H3C10, HABP4, HBA2, HIC2, HMOX1, HNRNPK, HNRNPR, HOXB5, HPSE, HSD17B10, HSD3B1,
HSPA1B, HTR4, ID2, IFI30, IFNA8, ITGB5, JTB, JUN, KAT2B, KIR2DS1, KLHDC4, KLKB1, KLRC3, LAMA2, LDB2, LHB, LHFPL6, LILRA1, LIN7B, LINC00963, LINC01124, LOC441204, LRP1B, LRRC40, LRRTM2,
LY86, MAFB, MAGI1, MAP3K8, MARCO, MARF1, MDK, MIA2, MIER2, MOSPD3, MRE11, MRPL48, MS4A4A, MYBPH, MYO1E, NACC2, NAGK, NBPF1, NCAPD2, NCKIPSD, NEAT1, NETO2, NIT2, NR0B2, NR2E3,
NR2F2, NRIP3, NRTN, NUPR1, OGFOD3, P2RY6, PCBP1, PCOLCE, PDE6B, PDGFD, PGGT1B, PHB1, PHLDA2, PHYHIP, PILRB, PIN1P1, PKP3, PLAU, PLK1, PPA1, PPARG, PPP3CB, PRDM14, PRELID3A, PRG4,
PRKX, PROS1, PRRG4, PTGDR, PTHLH, PTN, PTX3, PUDP, RAB23, RAB38, RANGAP1, RAPGEF1, REC8, RGS2, RNASE6, RNF125, RNF208, ROCK1, RPL18, RPL5, RPRD1A, RPS6KA6, RRAGD, RRN3P1, SAMHD1,
SCG5, SCML1, SDC4, SDCBP, SERPINB8, SETD1B, SGK1, SH2D3A, SH3GL3, SHQ1, SIGLEC15, SLC20A1, SLC25A42, SLC31A2, SLC36A1, SLC7A7, SMAD7, SMO, SNX19, SSX3, SYT1, TARS1, TAS2R1, TBCCD1, TDO2,
TEDAR, TLCD3A, TMOD1, TNFRSF10D, TNFRSF11A, TNFRSF14, TNFSF9, TP53TG5, TPT1, TRA, TRO, TTI2, TUFT1, TXNIP, TYROBP, UBB, UBE2G2, UFC1, USP47, USP6, VIM, VWA5A, WDR7, YIPF4, ZNF408,
ZNF556, ZNF711

Decreased expression (229):
A1CF AAGAB ABCB6 ABLIM1 ACSL3 ACSL4 ADAMTS3 ADGRA3 AGPAT5 AMHR2 APOL5 ARHGAP19 ARHGEF10L ARHGEF18 ARHGEF28 ARL4D ARPC3 ART3 ASB4 ASB7 ASF1A ATG7 AZU1 BAG2 BBS4
BCLAF1 BIN3-IT1 BLTP3B C8orf33 CABYR CACNA2D3 CACNB4 CALM2 CALML5 CAMTA1 CATSPERB CD19 CD47 CD5 CEACAM4 CEACAM6 CEP97 CFDP1 CHCHD7 CHGA CNOT6 COL15A1 CPEB3 CRMP1 CSE1L
CT55 CUX2 CYP19A1 CYP51A1 DBN1 DCAF6 DCTN6 DDI2 DERA DHCR7 DKFZP564C152 DMBT1 DNAJA3 DNAJC8 DNASE1L3 DRC3 EEF1B2 EGR2 ELK1 ELOA2 ENSA ENTPD5 EPHA4 EPS8L1 ERAP2
EYA2 EYA4 FABP6 FAM3C FAM86C1P FASN FCER2 FDXR FGL1 FOXB1 FPR2 GCLM GLB1L2 GNAT1 GSK3B GSTO1 HMGCS1 HPD ICAM4 IDI1 IFI35 IFITM1 IFNA6 IGFBP4 IGLL1
IL10RB IL2RB IL2RG ITGA4 KLHL27 LBR LIG4 LRP12 LRP5 LRRC32 LRRFIP1 LYRM1 MALL MAP3K2 MCM3AP-AS1 MED21 MGAM MLEC MMP1 MOCS2 MPZ MRTFA NFE2 NFE2L3 NKX3-2
NPAS3 NUDT1 OR2W1 ORC2 PABPC4 PALB2 PCTP PDAP1 PDE1B PDE3B PDK1 PDYN PFDN6 PHF24 PIK3CB PITPNM1 PLAAT2 PLAC8 PLP1 PPARGC1A PPWD1 PRMT5 PRR5 PSMA2 PTGER3
PTPRG PTPRS PXMP4 RAB3IL1 RAN RBM28 RGS19 RHAG RHOH RIPK2 RIT1 RNF170 RNF24 RNF32 RNF34 RNF38 SCAMP1 SCARF1 SCD SCUBE3 SDCCAG8 SDF2L1 SELL SEMA3G SHC2
SIRPB1 SLC22A17 SLC25A13 SLC25A20 SLC25A4 SLC47A1 SLC66A1 SMARCD1 SNRNP27 SNX13 SORL1 SOX2 SPAST SPHAR SPOCK1 SRD5A3 SREK1IP1 STAP1 SULT1E1 SUMO2 SUZ12 TAGLN2 TAX1BP1 TDG TFPT
THBS4 THUMPD1 TIMM17A TM7SF2 TNFRSF12A TPM1 TRIP11 TRMU TSPAN13 UBE2J1 UBE2N UBE2NL UGCG UGT2A3 UGT2B17 URB2 VDAC3 VRTN WARS1 WNT5B WWP1 ZDHHC11 ZNF177 ZNF227 ZNF385D
ZNF614 ZNF7 ZNF701 ZNRD2

Gene set: GSK3B_KD_GDS4305_185_human_U937 acute myeloid leukemia cell line
Study: GDS4305
Link: http://www.ncbi.nlm.nih.gov/geo/query/acc.cgi?acc=GDS4305
